MST1R knockdown 96h MCF7
Homo sapiens, Enrichr library L1000 Kinase and GPCR Perturbations

Set type: genes differentially expressed after knockdown, knockout, mutation or overexpression of the named gene
Resource: https://clue.io/

Up-regulated or higher (300):
ACOXL, ADARB2, ADRA1A, AGAP2, AGFG2, AGRP, ALG12, AMELX, ANKMY1, ANKS1B, AP2A2, AP5Z1, ARSD, ATP6V1D, AVPR1A, B3GALT1, BCO1, BPY2, BRF1, C13ORF41, C22orf46P, C3orf18, C5AR2, CABP2, CAPN10,
CARD10, CCT8L2, CD101, CD22, CDK16, CEP162, CFAP410, CHST5, CLCN7, CLCNKB, CMKLR1, CMKLR2, CNGB1, CNN1, COPE, COQ4, COQ8B, CORO7, CRTC1, CRYGC, CTIF, CTNS, CUL7, CUX1, DAGLA,
DAP, DCTN1, DDR1-DT, DGCR6L, DHRS12, DHX58, DKFZP434C153, DKFZP547G183, DLGAP4, DNAAF1, DNAH17, DNAJC28, DNAJC4, DRD3, E2F2, ECSIT, EDN2, EEA1, EFCAB6, EFNB1, EHMT2, EIF3L, ELL, ENTPD7, ENTREP2,
EPO, ERC2-IT1, ESRRA, EXOC7, FAAH, FAM106A, FAM110B, FARP2, FBXL6, FBXO24, FGF21, FLJ11292, FN3K, FNDC8, FOXL1, FOXO4, FSCN2, GBX1, GLP2R, GMIP, GOLGB1, GON4L, GPX5, GTF3C5, H4C7,
H6PD, HDAC6, HECTD3, HEXA-AS1, HMG20B, HNF1A, HNMT, HPS1, HRH2, HSD17B14, HTN1, IDS, IDUA, IFT140, IGH, IGLV6-57, INO80B, INPPL1, INTS1, IQCK, ITFG2, IZUMO4, KCNAB2, KIF25, KLHL1,
L3MBTL1, LHX1, LOC100134713, LOC399904, LOC400084, LOC644450, LOC646934, LOC647070, LOC729164, LRRC1, LY6G6E, MAG, MAGEA8, MAGEB3, MAP2K5, MAP2K7, MAPK8IP3, MAU2, MED12, MGAT3, MIP, MIR622, MLXIP, MMP24, MSH3,
MYF5, NAG18, NAGLU, NCDN, NCOR2, NEURL1, NFKBIL1, NHERF4, NPC1, NPHP1, NPHS1, NPHS2, NPY6RP, NR2E3, NR5A1, NRIP2, NUCB2, NXPH4, OGFR, OPA3, OR2F1, OR2H2, OR3A1, OR7C1, OSBPL2,
OTUD7B, P2RX3, PARP3, PDCD6, PDZD7, PGP, PHF3, PHLDB1, PITPNM1, PIWIL2, PKD1, PKNOX1, PLCH1, PLEKHA6, PLEKHG3, PLXNB1, POFUT2, POLL, POLM, POU2F2, POU4F3, PPARGC1A, PPP4R2, PPY2P, PRDM12,
PRICKLE3, PRKACG, PRKAG2, PSEN2, PSKH1, PTPRS, PVT1, RAI1, RBM41, RECQL5, REPS1, RGS6, RPL23AP53, RPL3, RPL34, RPL7, RPS20, RPS4X, RUNX1, RXRB, S1PR5, SARDH, SBF1, SERGEF, SH2D3C,
SIGLEC8, SIRT5, SIX5, SLC15A1, SLC22A8, SLC34A1, SLC35E1, SLC49A3, SLC4A5, SLC52A1, SMAD6, SMIM14, SPACA1, SPATA2, SPATA6L, SPTLC3, SQSTM1, SSTR5, SSX5, STK25, SUPT7L, SYNJ2, SYTL2, TAOK2, TAS2R10,
TAS2R3, TAS2R9, TBX1, TBX6, TECTA, THTPA, TK2, TMEM144, TMEM212, TMEM238L, TMEM63A, TMEM94, TP53I11, TRBV10-2, TREH, TRIM62, TRMT1, TSC2, TTLL3, TTYH1, TUBGCP2, TULP3, UBXN1, VENTXP1, VHL,
VIPR2, VPS28, VPS53, WDR45, WDR59, WHRN, WIZ, WNT8B, XPNPEP2, YIPF3, ZBP1, ZBTB7A, ZC3H7B, ZCCHC14, ZFTRAF1, ZIC4, ZNF221, ZNF292, ZNF355P, ZNF446, ZNF506, ZNF75D, ZNF76, ZNF768, ZNF81

Down-regulated or lower (300):
AARS1, ABHD5, ABI2, ADAM20, ADAM22, ADCYAP1R1, AGFG1, ALKBH1, ALOXE3, AMELY, ANAPC1, ANGEL2, ANTXR1, ANXA2P1, AP4S1, APAF1, ARHGAP11A, ARK2N, ASIC2, ATAD5, ATP6V0A2, AUNIP, BAG3, BIRC5, BMP3,
BRCA1, BUB1, CACTIN, CCL16, CCNA2, CDC14A, CDC25A, CDC25C, CDCA3, CDCA8, CDK1, CDT1, CENPI, CENPO, CENPQ, CEP97, CHAF1A, CHRNA5, CINP, CLSTN1, CNDP2, CNR2, COL19A1, COX10, CRHR2,
CRYGB, CSPG5, CWF19L1, CYLC1, DCAF13, DCAF17, DCTN5, DEPDC1, DESI2, DLK2, DMC1, DNAJA3, DNAJC11, DOLPP1, DPY19L1P1, DR1, DSCC1, DUS2, DUT, E2F1, EEF2KMT, EIF4G2, EMC1, ERCC8, EXO1,
EXOSC2, EXOSC9, EYA3, EZH2, FABP7, FAM234B, FANCA, FANCG, FBXO22, FEN1, FEV, FGF23, FIRRM, FLRT1, FN3KRP, FOXM1, GABRG3, GEMIN2, GEMIN4, GINS2, GINS3, GINS4, GLE1, GPR19, GPR3,
GPRIN2, GRM7, GTSE1, H2AP, H2BC11, H2BC15, H4C4, HAUS5, HJURP, HLA-DRB6, HMGN2, HMMR, HNRNPH1, HNRNPU, HOXC5, ICMT, IDI2-AS1, IKZF2, ILK, INSRR, INTS7, ITGB5, KANK1, KCNA1, KIF15,
KIF18A, KIF18B, KIF2A, KIR3DX1, KLKB1, KRT37, KRTAP5-9, LBR, LEMD3, LINS1, LUZP4, MAGOH2P, MAPK1, MASP1, MATCAP2, MBD3, MCM10, MCM4, MED31, METTL4, MRPL20, MRPS16, MRPS22, MTERF3, MTMR2,
MUC8, MYCNOS, MYH15, MYNN, NCAPG, NCAPG2, NCBP1, NCKIPSD, NDC1, NEDD4, NEK2, NEMP1, NENF, NIF3L1, NOL10, NOL9, NPY4R, NSL1, NUP155, NUP160, NUP188, NUP54, NUP85, OIP5, OPRM1,
OR1F2P, OR2B6, OR7E24, OSGIN2, OTUD4, PADI4, PAICS, PARK7, PARPBP, PCLAF, PGRMC1, PHLPP2, PHTF2, PIGO, PIK3R4, PIMREG, PKMYT1, PKN2, PLA2G2E, PLA2G3, PLK4, PLSCR1, POLA1, POLD1, POLR3G,
PPIA, PPP1R2, PRC1, PRIM1, PRIM2, PRKCA, PRPS1L1, PSMC3IP, PSMD5, PSME2, PSME3IP1, PSPN, PTPN9, PTTG1, QSER1, RABEPK, RAD51, RAD51B, RAD54B, RANBP1, RBM48, RBMY2FP, RCAN3, RHOT1, RIF1,
RNGTT, RPAIN, RPL27, RPLP0, RPLP1, RPS14, RPS15A, RPS24, RPUSD2, RRP9, RSRC2, S100A5, SF3A3, SHCBP1, SKA1, SLC35A1, SLC39A2, SMCHD1, SMYD5, SNRNP40, SNTB2, SPP2, SRR, SRRD, STRADA,
SUV39H2, SYDE1, TAAR3P, TAF5, TAP2, TAS2R13, TBL2, TCF12, TDG, TEAD4, TEDC2, TEX15, THOC1, TIMELESS, TIPIN, TMCO1, TMF1, TMPO, TNKS, TOP3A, TRA2B, TRAIP, TRIM14, TRIM9, TROAP,
TRPM8, TSN, TTC21B, TUBA1B, TULP2, TWF1, TXNRD2, TYMS, TYRO3, UGGT1, USP10, UTP20, VPS45, WDHD1, WDR76, WIF1, ZBTB5, ZCCHC4, ZMAT4, ZNF235, ZNF286A, ZNF324B, ZNF480, ZNF770, ZSCAN12
